Organism: Homo sapiens
Source: Harmonizome dataset CMAP Signatures of Differentially Expressed Genes for Small Molecules
Set type: small molecule perturbation
Association: gene-small molecule associations by differential expression of gene following small molecule perturbation
Measurement: gene expression by microarray

Increased expression (99):
ACAN, ACLY, ADAMTS13, AGBL5, AGRP, AP1G2, ARL4C, B3GNT2, B3GNT4, CA7, CACNB3, CASP6, CDK5RAP2, CDT1, CIZ1, CLTB, CSNK1A1, CSPP1, CYP2C9, CYP2D6, DAO, DGKA, DHRS7B, DHTKD1, DNAJA4,
DOHH, DXO, GGA2, GLE1, GRK5, GSTZ1, H3C8, HFE, HIF1AN, HNRNPA3, HOXD1, INO80D, ISYNA1, KCTD7, KRT86, LIAS, LIMCH1, LLGL1, LMAN1, LRRC41, LRTM1, MACROH2A1, MAGED2, MINK1, MLST8,
MRPL28, MTF1, MTRR, NFYA, NPHP4, NSUN5P1, NUDT4, PARM1, PBX2, PCDHGB5, PDK2, PHLDA1, PI4K2A, PICK1, POFUT1, PPIP5K1, PPP1R12A, PRDM2, PREP, PTAFR, PTMS, RANBP3, RNGTT, RNPS1, RPL23AP32,
SBNO1, SBNO2, SCARA3, SCCPDH, SFI1, SIGIRR, SLC27A3, SLC38A12, SPN, STAG3L1, THOP1, TMED2, TNFRSF25, TNNI3, TOX4, TRIM3, UNC45A, VAC14, WIZ, ZC3H7B, ZFTRAF1, ZHX3, ZNF236, ZNF24

Decreased expression (99):
- ABHD3 (abhydrolase domain containing 3, phospholipase)
- ACIN1 (apoptotic chromatin condensation inducer 1)
- ANKRA2 (ankyrin repeat family A member 2)
- ANKRD40 (ankyrin repeat domain 40)
- ANXA2P3 (annexin A2 pseudogene 3)
- ASCC1 (activating signal cointegrator 1 complex subunit 1)
- ATP11B (ATPase phospholipid transporting 11B (putative))
- C3orf18 (chromosome 3 open reading frame 18)
- CDC42SE1 (CDC42 small effector 1)
- CDKN1A (cyclin dependent kinase inhibitor 1A)
- CERK (ceramide kinase)
- CHD1 (chromodomain helicase DNA binding protein 1)
- CHST7 (carbohydrate sulfotransferase 7)
- CLPX (caseinolytic mitochondrial matrix peptidase chaperone subunit X)
- COMMD8 (COMM domain containing 8)
- CPOX (coproporphyrinogen oxidase)
- CSGALNACT2 (chondroitin sulfate N-acetylgalactosaminyltransferase 2)
- CTNNAL1 (catenin alpha like 1)
- DMTF1 (cyclin D binding myb like transcription factor 1)
- DPYD (dihydropyrimidine dehydrogenase)
- EFHC1 (EF-hand domain containing 1)
- EIF3L (eukaryotic translation initiation factor 3 subunit L)
- ELAVL2 (ELAV like RNA binding protein 2)
- EMC9 (ER membrane protein complex subunit 9)
- FAM169A (family with sequence similarity 169 member A)
- FBXO5 (F-box protein 5)
- FCHO1 (FCH and mu domain containing endocytic adaptor 1)
- FDXR (ferredoxin reductase)
- FEM1C (fem-1 homolog C)
- FGFBP1 (fibroblast growth factor binding protein 1)
- FNBP1L (formin binding protein 1 like)
- FZD4 (frizzled class receptor 4)
- GALNT6 (polypeptide N-acetylgalactosaminyltransferase 6)
- GLB1L2 (galactosidase beta 1 like 2)
- GSTM5 (glutathione S-transferase mu 5)
- H2BC4 (H2B clustered histone 4)
- HERC5 (HECT and RLD domain containing E3 ubiquitin protein ligase 5)
- ITGAV (integrin subunit alpha V)
- JMJD4 (jumonji domain containing 4)
- JOSD1 (Josephin domain containing 1)
- KATNBL1 (katanin regulatory subunit B1 like 1)
- KIF20B (kinesin family member 20B)
- KLHL26 (kelch like family member 26)
- LACTB2 (lactamase beta 2)
- LEMD3 (LEM domain containing 3)
- LTBP3 (latent transforming growth factor beta binding protein 3)
- MAMLD1 (mastermind like domain containing 1)
- MINDY3 (MINDY lysine 48 deubiquitinase 3)
- MUC3A (mucin 3A, cell surface associated)
- NFE2L2 (NFE2 like bZIP transcription factor 2)
- NIPA2 (NIPA magnesium transporter 2)
- NIT1 (nitrilase 1)
- NUBP1 (NUBP iron-sulfur cluster assembly factor 1, cytosolic)
- NUBP2 (NUBP iron-sulfur cluster assembly factor 2, cytosolic)
- PADI1 (peptidyl arginine deiminase 1)
- PAK1IP1 (PAK1 interacting protein 1)
- PDHX (pyruvate dehydrogenase complex component X)
- PDSS2 (decaprenyl diphosphate synthase subunit 2)
- PEX12 (peroxisomal biogenesis factor 12)
- PLEKHO2 (pleckstrin homology domain containing O2)
- POPDC3 (popeye domain cAMP effector 3)
- PPP1R13L (protein phosphatase 1 regulatory subunit 13 like)
- RAD54L (RAD54 like)
- RBMX (RNA binding motif protein X-linked)
- RETREG3 (reticulophagy regulator family member 3)
- RHBDF1 (rhomboid 5 homolog 1)
- RSAD1 (radical S-adenosyl methionine domain containing 1)
- S100PBP (S100P binding protein)
- SCAMP5 (secretory carrier membrane protein 5)
- SERPINB2 (serpin family B member 2)
- SERPINE2 (serpin family E member 2)
- SGPP1 (sphingosine-1-phosphate phosphatase 1)
- SHPK (sedoheptulokinase)
- SLC5A5 (solute carrier family 5 member 5)
- SP3 (Sp3 transcription factor)
- STXBP1 (syntaxin binding protein 1)
- TBX3 (T-box transcription factor 3)
- TCTN1 (tectonic family member 1)
- TFAP4 (transcription factor AP-4)
- TFB2M (transcription factor B2, mitochondrial)
- TMEM123 (transmembrane protein 123)
- TMEM185B (transmembrane protein 185B)
- TOLLIP (toll interacting protein)
- TRAF6 (TNF receptor associated factor 6)
- TRAIP (TRAF interacting protein)
- TRMT11 (tRNA methyltransferase 11)
- TSPAN5 (tetraspanin 5)
- TTC17 (tetratricopeptide repeat domain 17)
- TYW2 (tRNA wybutosine-synthesizing protein 2)
- UBAC1 (UBA domain containing 1)
- UGGT2 (UDP-glucose glycoprotein glucosyltransferase 2)
- VAMP7 (vesicle associated membrane protein 7)
- WDR7 (WD repeat domain 7)
- WDR82 (WD repeat domain 82)
- XPA (XPA, DNA damage recognition and repair factor)
- ZHX2 (zinc fingers and homeoboxes 2)
- ZNF184 (zinc finger protein 184)
- ZNF250 (zinc finger protein 250)
- ZNF91 (zinc finger protein 91)

Set: baclofen-1952
